Set: BRD-K52075040_-666_HEPG2_6.0_h_44.4_um
Species: Homo sapiens
Database: Harmonizome dataset LINCS L1000 CMAP Signatures of Differentially Expressed Genes for Small Molecules
Set type: small molecule perturbation
Association: gene-small molecule associations by differential expression of gene following small molecule perturbation
Measurement: gene expression by L1000 assay

Increased expression (56):
ASNS 1060P11.3 TRIB3 HERPUD1 DSE ACTC1 HCAR3 TALDO1 SLC7A1 PXDN SLC7A11 COLEC12 TNPO1 MUC4 HMOX1 HSPA1A SPRR3 ME1 SRGN DNAJB4 MAFB S100A9 PAN2 DDIT4 HBB
SFRP4 FLNC RIOK3 PSAP CYP1B1 DDIT3 HSPA13 CNOT4 TBL1X BCL6 PLBD1 MME AKR1B10 ABHD4 CARS1 NEB PCSK5 BLVRB EIF5 MTHFD2 EIF2AK3 WT1 BAG3 IFRD1 TXNRD1
GCLM GIMAP4 HBEGF SPRR1A WARS1 CHST15

Decreased expression (55):
ADAMTS1 AGT AMD1 AMDHD2 ANP32E APOA2 APOLD1 ARHGDIB CCNF CHI3L2 CLDN3 CRIP1 CTSH CXADR CXCL14 ENC1 EPB41L4B EPCAM FASN GNAS GPX3 GRB14 GUCY1B1 HES1 IARS2
IGFBP7 IGL IL13RA2 LGALS1 LMO3 MARCKSL1 MGP MMD NFIB NGRN PEBP1 PEG10 PLK1 PLPPR4 POSTN PROM1 RBP4 RRS1 SCD SERPINA3 SMYD2 SOX9 STUB1 TAGLN2 TFRC
TUBB TUBB4B TYRP1 WEE1 ZFP36L2
